Gene set: CPC001 PC3 6H-strophanthidin-10.0
Species: Homo sapiens
Database: Enrichr library LINCS L1000 Chem Pert
Set type: genes differentially expressed after treatment with a drug or compound
Resource: https://clue.io/

Up-regulated or higher (58):
APOE, AURKA, L1CAM, BAHCC1, UBE2C, NOX4, MAPKBP1, IL17RC, ARHGEF6, CARMIL1, ATXN10, CACNG4, SGF29, CENPS, COX7C, FGF14, ATP5F1D, CACNG5, TAF1A, BCL6, SYK, PHKB, LAP3, GPR107, TBXA2R,
HDC, HFE, CEP104, GPAA1, RAD50, TGFB2, XPNPEP2, NOS3, DYRK1B, IGKC, ZNF148, ATP2B1, ING1, EDA, GOLGA1, TBC1D1, NSUN6, ACKR4, INF2, AP2S1, CYP1A2, ETF1, NUDT7, AMDHD2, TSKU,
CHD8, CCND2, ARID5B, CCDC6, NOTCH1, CLDN7, CYP51A1, EMC7

Down-regulated or lower (30):
ACTL8 ASB1 ATXN7L1 BAIAP2 BBS4 BMP2K BNIP3L C2 CADM4 CASP7 CAT CCN2 CLDN18 CTSD EGFR EPB41L2 GDPD5 JPT2 KEAP1 KLHL21 LAMP5 LPGAT1 LYRM1 MELK PFKL
PHGDH ZNF586 ZSCAN12 ZYX ZZEF1
